BRD-K94012289_OSI-027_A549_24_h_3.33_um
Homo sapiens, Harmonizome dataset LINCS L1000 CMAP Signatures of Differentially Expressed Genes for Small Molecules

Set type: small molecule perturbation
Association: gene-small molecule associations by differential expression of gene following small molecule perturbation
Measurement: gene expression by L1000 assay

Increased expression (32):
- ARHGEF10 (Rho guanine nucleotide exchange factor 10)
- PTN (pleiotrophin)
- ADD3 (adducin 3)
- UCP2 (uncoupling protein 2)
- BEX1 (brain expressed X-linked 1)
- DDAH1 (dimethylarginine dimethylaminohydrolase 1)
- MARCKS (myristoylated alanine rich protein kinase C substrate)
- CD44 (CD44 molecule (IN blood group))
- CXCL8 (C-X-C motif chemokine ligand 8)
- FXYD6 (FXYD domain containing ion transport regulator 6)
- SDC2 (syndecan 2)
- CCN2 (cellular communication network factor 2)
- TGM2 (transglutaminase 2)
- TIAM1 (TIAM Rac1 associated GEF 1)
- TFF1 (trefoil factor 1)
- IGF2BP3 (insulin like growth factor 2 mRNA binding protein 3)
- IGFBP5 (insulin like growth factor binding protein 5)
- PTX3 (pentraxin 3)
- ABAT (4-aminobutyrate aminotransferase)
- COMP (cartilage oligomeric matrix protein)
- RRAGD (Ras related GTP binding D)
- KRT7 (keratin 7)
- VNN1 (vanin 1)
- NDRG1 (N-myc downstream regulated 1)
- 1060P11.3
- NPTX2 (neuronal pentraxin 2)
- IFI6 (interferon alpha inducible protein 6)
- CPVL (carboxypeptidase vitellogenic like)
- PTPRE (protein tyrosine phosphatase receptor type E)
- TMT1A (thiol methyltransferase 1A)
- TSPAN4 (tetraspanin 4)
- CHI3L1 (chitinase 3 like 1)

Decreased expression (29):
- ADRB2 (adrenoceptor beta 2)
- CPB1 (carboxypeptidase B1)
- CSTA (cystatin A)
- CTTN (cortactin)
- CXCL10 (C-X-C motif chemokine ligand 10)
- CXCL11 (C-X-C motif chemokine ligand 11)
- CXCL9 (C-X-C motif chemokine ligand 9)
- EREG (epiregulin)
- FXYD3 (FXYD domain containing ion transport regulator 3)
- HSPA6 (heat shock protein family A (Hsp70) member 6)
- HSPH1 (heat shock protein family H (Hsp110) member 1)
- IDO1 (indoleamine 2,3-dioxygenase 1)
- ITPR1 (inositol 1,4,5-trisphosphate receptor type 1)
- JCHAIN (joining chain of multimeric IgA and IgM)
- KRT14 (keratin 14)
- LRIG1 (leucine rich repeats and immunoglobulin like domains 1)
- MEIS2 (Meis homeobox 2)
- MME (membrane metalloendopeptidase)
- NIBAN1 (niban apoptosis regulator 1)
- NR4A2 (nuclear receptor subfamily 4 group A member 2)
- PHGDH (phosphoglycerate dehydrogenase)
- PLK2 (polo like kinase 2)
- SLC16A1 (solute carrier family 16 member 1)
- SLC1A4 (solute carrier family 1 member 4)
- SLC39A8 (solute carrier family 39 member 8)
- SPRR1B (small proline rich protein 1B)
- SSBP2 (single stranded DNA binding protein 2)
- TMEM158 (transmembrane protein 158)
- TPD52L1 (TPD52 like 1)
